Organism: Homo sapiens
Source: Enrichr library LINCS L1000 Chem Pert
Set type: genes differentially expressed after treatment with a drug or compound
Resource: https://clue.io/

Up-regulated or higher (95):
ABAT, ACBD3, ADCY9, ADRA1A, AMOT, ANK1, APMAP, ARHGAP19, ARID4B, ARSD, ATF1, ATOSB, BBS4, BNIP3, CASP1, CD7, CDC14A, CDC14B, CDKL3, CLIP1, CMAS, COCH, CRTAP, CTRB2, CXXC1,
CYP2E1, CYSLTR2, DLEC1, DNAI2, DNAJC6, DRD1, FGF14, GNA15, GNL3L, HBB, HLA-DRA, HMOX1, HNRNPH3, HSPG2, HUNK, HUS1, ID4, IER3IP1, IFT74, IL16, IL22RA1, IMPDH1, INPP5B, IPO7, KDM4A,
KIAA0509, KLHL26, KLHL9, KLK3, KRT16, KRT19P2, LAMA1, LGR4, LHX1, LPCAT4, LRP3, MFNG, MLNR, MTMR4, NALF2, NOX1, NOX4, NPAS2, NPRL3, NR3C1, NR4A2, NR4A3, NRP1, NRXN3, PCDHB17P,
PPIA, PRDM5, PRNP, PRR14, PTMA, PTPRC, SHTN1, SLC27A3, SMC3, SYNRG, SYTL2, TAF6, TAPBPL, TAX1BP1, TCF12, TCFL5, TM9SF2, TRPM3, YIPF1, ZCCHC24

Down-regulated or lower (52):
- SEC22B (SEC22 homolog B, vesicle trafficking protein)
- CASP10 (caspase 10)
- EHD1 (EH domain containing 1)
- HESX1 (HESX homeobox 1)
- FZD7 (frizzled class receptor 7)
- EPHA7 (EPH receptor A7)
- LAMA5 (laminin subunit alpha 5)
- EGFR (epidermal growth factor receptor)
- BABAM2 (BRISC and BRCA1 A complex member 2)
- ERG (ETS transcription factor ERG)
- CADM4 (cell adhesion molecule 4)
- EVA1B (eva-1 homolog B)
- ELP4 (elongator acetyltransferase complex subunit 4)
- ATF4 (activating transcription factor 4)
- POLB (DNA polymerase beta)
- CHL1 (cell adhesion molecule L1 like)
- HOOK2 (hook microtubule tethering protein 2)
- SPEN (spen family transcriptional repressor)
- CINP (cyclin dependent kinase 2 interacting protein)
- AQP5 (aquaporin 5)
- ARL3 (ARF like GTPase 3)
- BTNL3 (butyrophilin like 3)
- XBP1 (X-box binding protein 1)
- DDR1 (discoidin domain receptor tyrosine kinase 1)
- BLNK (B cell linker)
- DDX10 (DEAD-box helicase 10)
- BLOC1S1 (biogenesis of lysosomal organelles complex 1 subunit 1)
- AZI2 (5-azacytidine induced 2)
- PTPRK (protein tyrosine phosphatase receptor type K)
- IARS2 (isoleucyl-tRNA synthetase 2, mitochondrial)
- EIF1AX (eukaryotic translation initiation factor 1A X-linked)
- ALDOB (aldolase, fructose-bisphosphate B)
- GTF2E2 (general transcription factor IIE subunit 2)
- EPRS1 (glutamyl-prolyl-tRNA synthetase 1)
- FRS2 (fibroblast growth factor receptor substrate 2)
- C6orf62 (chromosome 6 open reading frame 62)
- ARF4 (ARF GTPase 4)
- FMO2 (flavin containing dimethylaniline monoxygenase 2)
- TP53 (tumor protein p53)
- DPM3 (dolichyl-phosphate mannosyltransferase subunit 3, regulatory)
- ABCA5 (ATP binding cassette subfamily A member 5)
- ARTN (artemin)
- C2orf72 (chromosome 2 open reading frame 72)
- MAN2B1 (mannosidase alpha class 2B member 1)
- CHD3 (chromodomain helicase DNA binding protein 3)
- IL6ST (interleukin 6 cytokine family signal transducer)
- DIAPH1 (diaphanous related formin 1)
- ESRRA (estrogen related receptor alpha)
- CDKN1C (cyclin dependent kinase inhibitor 1C)
- CEACAM1 (CEA cell adhesion molecule 1)
- LINC00588 (long independently transcribed non-coding RNA 588)
- CCL5 (C-C motif chemokine ligand 5)

Set: CPC011 A549 6H-isradipine-10.0
